Organism: Homo sapiens
Source: Harmonizome dataset LINCS L1000 CMAP CRISPR Knockout Consensus Signatures
Set type: gene perturbation
Association: gene-gene associations by differential expression of gene A following perturbation of gene B
Measurement: gene expression by L1000 assay

Increased expression (250):
WASHC4 GNAS SRC CXCL13 COG7 TGM2 HLA-DQA1 PLBD1 RNF167 CCL4 TNFSF10 LTF RARRES2 TGFB3 RPN2 ATP6V1D ZDHHC6 COPS7A ALDH1A3 NBL1 ALDH1A2 ALDH2 CHKB LGALS3BP COCH
CCL20 CDCA4 ACP3 NUDT9 SERPINB9 ALOX5 GPRC5A MAFB IGF1 TACSTD2 IFI27 LAMC2 PLEKHA5 CYTH1 TGFBI CNN3 HNMT MT1M RCBTB2 CHI3L2 GPX1 PRR15L S100A2 SFTPA2 TRIP6
CAPG PTGES KLK3 SCGB1A1 IFI30 ACP5 TBX3 LSR PHF11 NUTF2 QPCT ANXA3 MSMB MCAM ZFYVE16 MLPH PACSIN2 CST6 PMEPA1 FUCA1 FKBP11 STEAP1 FRS2 NKX3-1 FXYD1
EPHB2 TMPRSS2 COL5A1 SPTBN1 MALL CXCL1 IL6ST PENK KLK2 ESD ALOX5AP TARS1 SEMA3B CH25H NXN CLIC4 DEFB1 GPC4 MMP9 NPC2 CYP1B1 OLFM4 FOXO1 SCNN1A FZD5
GOLM1 MMP12 AGR2 PSMD4 EIF2S3 TARP SLIT2 POU2AF1 EGFL6 PDE4D VWA1 SMC1A ITGB2 ISCU RELB EDNRA CYBB NR4A3 RALB ITGAM KRT13 RAB15 TMEM185B WIF1 SPRED2
CNPY3 EGR1 CSRNP2 LTBR GZMA RND1 IFI44L KMO HSPB8 RPS27L TUBB2A GSTZ1 NVL WFDC2 GLA DRG1 PLPP3 TYROBP CREB3L1 DEFB4A MPHOSPH8 SERTAD3 HCK CAPZB TCL1A
CD93 NLRP2 DMBT1 TNFAIP2 NEFH S100A4 BIN1 ACADL COL21A1 MET ATF4 MAPRE1 CD320 MXRA7 GZMK ICAM2 PTN LGALS13 OTULINL COXFA4 RAMP1 NOP2 ERGIC3 PLEK2 LPAR6
SMAGP CCND2 CLDN4 ZNF586 PKD1P1 EIF2S2 DCLK1 PAGE4 ENSA CRIP1 CD3D C1orf54 UBB CES1 CCNB1 SAMHD1 TRIM16 CYP24A1 SMAD7 GREB1 CS NPY TIMM8B MUC4 CXCL9
PHB2 IRS2 RGS1 ARF3 PSMA7 BBOF1 SLC47A1 TMC5 SIX1 GSN CCNB1IP1 SCEL NR0B1 RALGAPB CCT2 CAPN6 HSPH1 POLR2L OASL PJA1 MUC5AC ATP6V1E1 SRD5A1 DDX27 MFAP4
XIC RAPGEF2 HIBCH CEACAM6 TTC39A MYBPC1 ABHD4 EDF1 MSX1 SLC16A1 S100P ITM2C DNM1L FERRY3 CD8A CLEC5A PRKCB CHORDC1 LCN2 COL16A1 SVIL ATP5MJ LAMP3 HLA-DPA1 RBM39

Decreased expression (250):
PTGS2, RPS4Y1, CLU, MAP7, LY75, CDC20, SLC26A2, TXLNA, BEX3, MFAP5, NDRG1, TOB1, EEF1A2, NTRK2, SERPINE2, SFRP1, BEX1, GREM1, TNNT1, NPY1R, FABP4, GRIA2, CXCL12, PCSK1, NTS,
PHLDA1, SCD, ALCAM, CLIC5, MMP1, TSPAN5, MTCL1, PTPRN2, SYNGR3, HSD17B2, SLC3A1, FCER1A, NRN1, HBB, CALB1, MT2A, GAS1, CD58, NOTCH2, HEPH, MT1X, MEN1, SCGB2A2, RNF128, COQ8A,
SNCA, AKR1C3, PROM1, HTRA1, CGA, ESR1, CA12, FST, SCGB2A1, TFF3, CPB1, CXCL14, MCTP1, MRPS30, FOXD1, ALB, NCALD, AREG, CST3, CLTB, ARHGAP29, MT1H, RAB29, NFASC, GLDC,
SCGN, HBD, PERP, PTK2, VNN1, BEX4, F2R, NAA40, RECK, PAX6, NLGN4X, TIMP3, ANGPTL2, TSPAN12, CLC, TM4SF1, PDLIM2, ADAM28, EHD3, PDHX, BTF3P11, DOK5, CNR1, RGS13, MT1HL1,
OBSL1, KDM5D, PRG2, TFF1, PDZK1, PDGFRA, DHCR24, RASA4, GRAMD2B, ACSM3, CP, DGKZ, AK4, ADAMTS1, MT1G, GPM6A, DSG3, INSIG1, APOB, ACSL4, OXTR, DMTF1, SYT1, VPS13A, F3,
BTK, ZNF395, IGFBP2, BICC1, ADM, CBS, GUCY2C, FADS1, IL7, KRCC1, PCK1, PODXL, HBZ, HMGCS2, FOLR1, THBS2, HILPDA, PFKFB3, MFHAS1, NHERF1, TP63, SEC24D, SCGB1D2, KANK1, TPBG,
IGFBP5, UGT2B17, DDX3Y, AHSG, GBE1, EHHADH, ANKRD6, EIF1AY, MBOAT2, PELI1, ASCL1, NOVA1, FRAT2, SLC39A14, FEZ1, ATP1A1, MMP3, PKN1, TPD52L1, SERP1, PAH, DHRS2, SGK1, SLC38A1, GPX3,
MGAT4B, LRRC8D, STXBP2, NT5E, TMT1A, MANSC1, PLIN2, KLHDC8A, CD302, GSTM3, AGTR1, MTM1, PCSK1N, UCP2, LEF1, BRD2, KAZN, SLC43A3, RGS7, LRP8, INSM1, CD164, GAD1, CNTNAP1, APOA1,
ALDOB, MARCHF1, GPRC5B, ACSL1, ADGRG1, TGFB1, TCEAL9, SCN3A, NDP, PBK, PPIP5K2, WT1, GRAMD1C, PHC2, DHCR7, MGAT2, RUNX1, ARID1A, MAN1A1, WEE1, UGT2B28, MB, RASGRP1, CFI, SYNC,
DDX21, SNX11, FSD1, FLOT2, ACKR3, MYH2, PRKACB, PROX1, PDXDC1, DACH1, FLI1, MYBL1, TRIM14, ERBB4, DDR2, PF4, CTSK, TRPS1, PCNP, ERAP2, ACTN4, RNASE2, KLK5, TM9SF3, SPRY2

Set: IL10RB
interleukin 10 receptor, beta. The protein encoded by this gene belongs to the cytokine receptor family. It is an accessory chain essential for the active interleukin 10 receptor complex. Coexpression of this and IL10RA proteins has been shown to be required for IL10-induced signal transduction. This gene and three other interferon receptor genes, IFAR2, IFNAR1, and IFNGR2, form a class II cytokine receptor gene cluster located in a small region on chromosome 21. [provided by RefSeq, Jul 2008] (NCBI Entrez Gene Database, 3588)
Link: https://ncbi.nlm.nih.gov/gene/3588
